Organism: Homo sapiens
Source: Harmonizome dataset Carcinogenome Chemical Perturbation Carcinogenicity Signatures
Set type: small molecule perturbation
Association: gene-small molecule perturbation associations by differential expression of gene following small molecule perturbation
Measurement: gene expression by L1000 assay

Increased expression (14):
- DYRK3 (dual specificity tyrosine phosphorylation regulated kinase 3)
- COMP (cartilage oligomeric matrix protein)
- LGMN (legumain)
- APBB2 (amyloid beta precursor protein binding family B member 2)
- SLC27A3 (solute carrier family 27 member 3)
- TUT7 (terminal uridylyl transferase 7)
- CBR4 (carbonyl reductase 4)
- DHRS2 (dehydrogenase/reductase 2)
- TNFRSF6B (TNF receptor superfamily member 6b)
- SKIC2 (SKI2 subunit of superkiller complex)
- IKZF1 (IKAROS family zinc finger 1)
- ITGB3BP (integrin subunit beta 3 binding protein)
- LYRM1 (LYR motif containing 1)
- NIT1 (nitrilase 1)

Decreased expression (16):
- BASP1 (brain abundant membrane attached signal protein 1)
- G3BP1 (G3BP stress granule assembly factor 1)
- THAP11 (THAP domain containing 11)
- NAPG (NSF attachment protein gamma)
- CDK4 (cyclin dependent kinase 4)
- RBBP9 (RB binding protein 9, serine hydrolase)
- CHORDC1 (cysteine and histidine rich domain containing 1)
- KDM3A (lysine demethylase 3A)
- STMN1 (stathmin 1)
- IKZF5 (IKAROS family zinc finger 5)
- CRYZ (crystallin zeta)
- SGCB (sarcoglycan beta)
- CDK2 (cyclin dependent kinase 2)
- VAT1 (vesicle amine transport 1)
- ASB7 (ankyrin repeat and SOCS box containing 7)
- KMT5A (lysine methyltransferase 5A)

Gene set: CRCGN017_MCF10A.TP53.M_24H:C05
leflunomide 33.33 um perturbation at 24 h in MCF10A.TP53.M (Carcinogenome)
